Organism: Homo sapiens
Source: Harmonizome dataset DeepCoverMOA Drug Mechanisms of Action
Set type: drug perturbation
Association: gene-small molecule associations by differential expression of gene following small molecule perturbation
Measurement: protein expression by mass spectrometry

High expression (100):
- DENND1A (DENN domain containing 1A)
- CYBA (cytochrome b-245 alpha chain)
- DNAH12 (dynein axonemal heavy chain 12)
- KALRN (kalirin RhoGEF kinase)
- SSR3 (signal sequence receptor subunit 3)
- ZNF776 (zinc finger protein 776)
- TMEM14C (transmembrane protein 14C)
- CRYM (crystallin mu)
- SH3PXD2A (SH3 and PX domains 2A)
- WWOX (WW domain containing oxidoreductase)
- MIS12 (MIS12 kinetochore complex component)
- OTULINL (OTU deubiquitinase with linear linkage specificity like)
- TOMM20 (translocase of outer mitochondrial membrane 20)
- WDR76 (WD repeat domain 76)
- DPY19L1 (dpy-19 like C-mannosyltransferase 1)
- RPLP1 (ribosomal protein lateral stalk subunit P1)
- ELOC (elongin C)
- SPRTN (SprT-like N-terminal domain)
- IFITM3 (interferon induced transmembrane protein 3)
- KIF18B (kinesin family member 18B)
- CUL7 (cullin 7)
- AP3B2 (adaptor related protein complex 3 subunit beta 2)
- PVR (PVR cell adhesion molecule)
- SHROOM1 (shroom family member 1)
- ALG11 (ALG11 alpha-1,2-mannosyltransferase)
- WDR37 (WD repeat domain 37)
- PDE4A (phosphodiesterase 4A)
- ISCA2 (iron-sulfur cluster assembly 2)
- NEMP1 (nuclear envelope integral membrane protein 1)
- ZNF714 (zinc finger protein 714)
- SNX11 (sorting nexin 11)
- UBQLN1 (ubiquilin 1)
- TOP1MT (DNA topoisomerase I mitochondrial)
- EPHA1 (EPH receptor A1)
- FUT1 (fucosyltransferase 1 (H blood group))
- CD99 (CD99 molecule (Xg blood group))
- FAH (fumarylacetoacetate hydrolase)
- UBE2C (ubiquitin conjugating enzyme E2 C)
- CBR1 (carbonyl reductase 1)
- COP1 (COP1 E3 ubiquitin ligase)
- DONSON (DNA replication fork stabilization factor DONSON)
- PFKFB4 (6-phosphofructo-2-kinase/fructose-2,6-biphosphatase 4)
- STXBP5 (syntaxin binding protein 5)
- TNFAIP8 (TNF alpha induced protein 8)
- SLC9B2 (solute carrier family 9 member B2)
- NPRL3 (NPR3 like, GATOR1 complex subunit)
- NEU3 (neuraminidase 3)
- TCF7L2 (transcription factor 7 like 2)
- FBXO42 (F-box protein 42)
- MPP1 (MAGUK p55 scaffold protein 1)
- MYL3 (myosin light chain 3)
- TYSND1 (trypsin like peroxisomal matrix peptidase 1)
- GPRC5B (G protein-coupled receptor class C group 5 member B)
- HGH1 (HGH1 cochaperone)
- GALNS (galactosamine (N-acetyl)-6-sulfatase)
- KIF26A (kinesin family member 26A)
- ICMT (isoprenylcysteine carboxyl methyltransferase)
- SF3B4 (splicing factor 3b subunit 4)
- AKTIP (AKT interacting protein)
- TMEM97 (transmembrane protein 97)
- HDAC8 (histone deacetylase 8)
- UBXN2A (UBX domain protein 2A)
- NUS1 (NUS1 dehydrodolichyl diphosphate synthase subunit)
- MOSPD1 (motile sperm domain containing 1)
- DIXDC1 (DIX domain containing 1)
- GAS2L1 (growth arrest specific 2 like 1)
- ADGRF1 (adhesion G protein-coupled receptor F1)
- PMS1 (PMS1 homolog 1, mismatch repair system component)
- UBE2A (ubiquitin conjugating enzyme E2 A)
- MAPK14 (mitogen-activated protein kinase 14)
- CHMP1B (charged multivesicular body protein 1B)
- DDT (D-dopachrome tautomerase)
- UBL3 (ubiquitin like 3)
- RPL37A (ribosomal protein L37a)
- RBM41 (RNA binding motif protein 41)
- ANTKMT (adenine nucleotide translocase lysine methyltransferase)
- MAD2L1 (mitotic arrest deficient 2 like 1)
- ADISSP (adipose secreted signaling protein)
- ZNF770 (zinc finger protein 770)
- LYST (lysosomal trafficking regulator)
- G2E3 (G2/M-phase specific E3 ubiquitin protein ligase)
- C1D (C1D nuclear receptor corepressor)
- BEND3 (BEN domain containing 3)
- RPA3 (replication protein A3)
- ZNF76 (zinc finger protein 76)
- MINDY3 (MINDY lysine 48 deubiquitinase 3)
- SYVN1 (synoviolin 1)
- RAB17 (RAB17, member RAS oncogene family)
- TPRN (taperin)
- LYSMD3 (LysM domain containing 3)
- B4GALT4 (beta-1,4-galactosyltransferase 4)
- MSLN (mesothelin)
- CHCHD2P9 (coiled-coil-helix-coiled-coil-helix domain containing 2 pseudogene 9)
- ATG101 (autophagy related 101)
- RRAGB (Ras related GTP binding B)
- FZD1 (frizzled class receptor 1)
- ZDHHC18 (zDHHC palmitoyltransferase 18)
- TRIM29 (tripartite motif containing 29)
- ATG14 (autophagy related 14)
- GALNT10 (polypeptide N-acetylgalactosaminyltransferase 10)

Low expression (98):
DCDC1, KLHL23, ALK, STARD3, MYT1, SERINC1, ALS2, HLA-F, SLC25A21, SYCP1, NEK3, ETFDH, MLXIPL, ATG4A, NR1D2, SATB1, CDS2, COMMD3, MTF1, MBP, RNASET2, MCRIP2, TATDN2, CD58, HLA-E,
ZNF22, FAM110C, PTBP1, CROCC2, KMT2B, PALB2, ZNF275, TTC33, MAN2C1, RFX3, CNTNAP1, COX11, JOSD1, ADPRH, LRRC46, TSPAN6, TFAM, SFXN5, TPM4, PDCD7, BLZF1, CHST12, ZSCAN26, TEP1, HSPA1L,
SMPDL3B, ERCC6L2, KDM5B, MARVELD3, ENOX1, LYRM2, ADIRF, FBXL20, DERPC, ULK1, OTC, PCDH1, WDR59, RSL24D1, ZHX2, WDR25, VMA22, DCP2, RPL10, ZNF689, CASTOR2, SARDH, CRIP1, MITD1, TPM3,
HGFAC, MGST1, TSLIG1, CISD3, PEX6, CBFA2T2, ARSD, RAB6D, TDG, TIMM8A, RBX1, ZNG1A, FAM107B, FOSL2, C19orf25, LYRM4, SLC25A46, ACP1, TROAP, CNEP1R1, SASH1, EPHX2, RPL15

Gene set: L-Cysteine
An optically active form of cysteine having L-configuration. (Chemical Entities of Biological Interest Ontology, CHEBI_17561)
Link: https://pubchem.ncbi.nlm.nih.gov/compound/5862
